Organism: Mus musculus (genes given as human orthologs)
Source: ChEA3 benchmark signatures
Content: genes that go up after a single transcription factor is knocked out, knocked down or overexpressed (GEO study)

Genes (242):
THRSP MTHFD2 NSMCE4A HSPE1 H2AZ1 SOCS2 TGIF1 UBB SEPTIN10 RBM39 RPS7 NOP58 SEPHS2 RPL7 REST NDUFA5 SPP1 ASNS ZNF292 H2AZ2 GPX4 CD9 H3-3A MARS1 AGO2
GAS5 SLC3A2 SNHG1 ECT2 AIMP1 MPDU1 PRC1 ANAPC11 RPL41 SET G3BP2 RPL6 DYNC1H1 FYRD1 HNRNPA2B1 NONO UPP1 HCK RAD21 CRLF3 GARS1 SRP14 HSP90AB1 TOB1 XPO1
NDUFB11 ZFP42 DDX19B SNRPD2 RPS17 CRIPTO EIF4A2 RPL7A TUBA1B NOP56 CPT1A EIF3A MRPL30 BEX1 ETFA NDUFB5 IER2 KLF4 KLF9 IVNS1ABP PSAT1 TMEM131 SP3 KLF10 PSMD4
CDH1 CLK1 COX6A1 NDUFA2 LSM3 CSNK1A1 PSMC2 RPL21 TNPO3 AP3B1 CYC1 POLR2A ANP32B SNRPE STRN4 FBXO15 UCHL1 MKI67 PPDPF MRPL13 LSM4 SPRR1B DPM1 RPL8 USP48
PSMC6 AARS1 ATP5F1C RPS5 RPL27A NODAL ZMIZ2 NFYB H1-0 UBE2D3 TRIM28 GOLGA7 RPS11 SMC4 MATR3 PPIA ALDH3A1 ATP5IF1 BLM SGK1 SEC61G ZIC3 ACOT13 CPNE6 COX7C
RPLP0 HMGB2 RAN PARP1 TNPO2 HSPD1 SMC2 FARSB TUBA1A PPP2R5A TM7SF3 DBI IMPACT HNRNPK DDT EIF1 MORF4L1 PABPC1 PTMA ATF1 NDUFB3 UCK2 ATP6V1B2 SRSF5 RSRP1
MARCHF5 ANLN FABP3 KPNB1 SF3B2 NUCLEOLIN SNRPG LIN7C MRPL35 COPS4 BAZ2A HSPA9 RPL3 PPP1CC PTP4A1 RPS15A HERPUD1 ZMYND11 NAPSA GAPDH BRD4 PLAT GTPBP4 MT2A NDUFA13
BCL6B AURKB EIF4A3 ARL14EP FN1 PPP1R15B KLF2 RNF181 CCT4 TMX2 PFDN2 CKS2 YES1 ATP5F1A DTL NASP KIF11 NPM1 TOP2A TFCP2L1 PPP1CB HYPK NOP53 EPRS1 GH1
TOMM20 COX5B TXNRD1 KPNA2 SOX2 RPL23A YIPF4 RPL14 MRPS31 COX6C LDHB GADD45A SDHB MFF TIMM13 RPL10A PTGES3 ATP6V1A CKAP2 HSP90AA1 OGA PRPF8 KIF22 RBBP4 DDIT4
CCNA2 ADH5 CNOT1 SARNP FRRS1 SLC7A5 HSPA8 WDR82 DMRT1 RPS6 MRPS14 CARS1 VPS28 VBP1 HIF1A UBE2T TCOF1

Experiment: SRF MUT MOUSE GSE1948 CREEDSID GENE 1393 UP
